# BRD-K50177531

Organism: Homo sapiens
Source: Harmonizome dataset LINCS L1000 CMAP Chemical Perturbation Consensus Signatures
Set type: small molecule perturbation
Association: gene-small molecule associations by differential expression of gene following small molecule perturbation
Measurement: gene expression by L1000 assay

Increased expression (194):
IKZF5, AP1S2, WDR48, FTL, PLEKHF2, MOSPD2, SSR3, NPC2, CTSH, FOXN3, ELL2, HIKESHI, CKS2, IFI30, ZFYVE21, KLF9, TBX10, USPL1, UBL3, MEF2A, REEP5, SLC9D1, SCAMP2, UBE2NL, LY96,
CCDC6, ARPC1A, YY1, ATP6V1G1, TRAM1, PREPL, RER1, SLC50A1, IDI1, SLC39A9, OSER1, TMEM243, ARHGAP12, IGBP1, PPP6C, RB1, MCOLN3, MS4A6A, CLEC4A, CDKN2B, PDP1, AIF1, UGCG, CAPN7, CCN3,
ARL8B, LGALSL, SNAI1, DNAJC3, HERPUD1, NOCT, ACAT1, PFKFB2, NDUFB1, PALS1, GLUD2, OAZ1, CYRIB, LDAF1, GPR65, TMEM135, DUSP10, KCNQ1, UBE2B, PTP4A1, WIPI1, POLR2J, STOM, NMD3, LRRC1,
GNG7, CRYGD, AVPI1, ATG12, CCNG2, RASGRP3, TUBA4B, DNAJB9, SMPDL3A, ABHD3, RPS14P3, CD86, EAPP, MKRN2, DOLPP1, IDH3A, ATP5F1C, CHKA, OAT, CTTN, COPE, PDK4, RPL36, PHF11, RCHY1,
IRF8, DYRK3, ATP6V1C1, TSPAN6, SNX3, NFIL3, CHMP1B, TM7SF2, PIGA, AZIN1, COX6A1, S100A14, CDKL2, CHP1, SLC25A46, GHITM, PSMD8, HSPE1, SSR4, KLF3, KPNA4, RIOK3, NUTF2, YME1L1, IRS2,
RAB4A, BRPF1, EAF2, VPS13D, FDX1, NR1D2, COX7B, RIT1, HEY1, SNX11, CYB5R4, MAP3K2, CHPT1, RAB5A, TMEM38B, PRMT1, STT3A, MARCHF5, PRCP, MED6, VRK3, CTNNAL1, PRPF39, OSBPL9, HS1BP3,
SEC13, ACVR2A, TSPAN31, WRN, ALDH2, ACP1, MADCAM1, MBNL2, AHCYL2, RPS25, GPX3, POLR1D, DCAKD, PAMR1, RPE, C3orf52, ATP6V0B, GNA13, ARMCX1, FHL1, MTMR14, ZSCAN5A, UCP3, UBE2N, ANO10,
SORT1, LST1, RPL13A, LILRA4, CNN3, RUVBL2, RFTN1, PTER, SSR1, ORC3, IFNGR1, DBP, NRAS, MAP1LC3B, CHRNA5, LSM4, B3GNT2, GLRX5, CACYBP

Decreased expression (382):
ELAC2, LPA, TNIP3, DDX23, LPAL2, SPO11, CYLC2, NLGN4Y, CDH7, ZGPAT, CYP2C19, GCKR, GCM2, HGFAC, TGOLN2, CYP4F3, DMP1, PAX4, PPEF2, DHX16, CCDC144A, LCOR, KCNA1, TLE2, NPRL3,
CBX5, GYS2, TMEM109, FPR2, SLCO1B3, RFPL1, SEMG1, SYT13, PLA2R1, PTH, MORC2, SLC2A4, TUG1, CYP2B6, ERCC3, NSUN7, CTPS1, WRNIP1, KIR2DL4, ZNF492, BMS1, XCR1, TNP2, CFAP43, KCNH6,
EFS, AKR1D1, E4F1, FETUB, IMPG1, IFNA1, SPG7, GS1-600G8.3, OPCML, ADAMTS20, MGRN1, PPP1R17, EDC4, BAIAP2L2, SF3A3, KERA, CA1, KCND3, BRS3, KCNJ10, HAO1, OR1G1, APOF, NEUROD2, VENTXP1,
NAT10, TNR, TULP2, PPBPP2, ZNF287, ASCL2, MYO7B, SPTLC3, IFNA8, NR0B1, PF4V1, SMTN, GEMIN4, DDX17, PPIL2, ZNF407, FOXA1, FAM20B, EIF2B5, PITPNM3, SYCE1L, RIMS1, DGCR8, RAD54L2, RABEP2,
TEX12, TRMT44, GTPBP10, NUP50, ZDHHC8BP, KIF3B, KNOP1, MTMR7, SPICE1, OR10J1, PTTG2, RHOT2, OR10H2, RIC3, BRD7, FAM135A, ZNF701, GABRR1, FKBP9, APP, CHST1, B4GALT5, RBMY2FP, IMPDH1, ZNF611,
NPC1L1, CST5, TRIM44, MUS81, AFAP1, KRTAP2-4, CD248, AGBL3, ST3GAL2, SEC14L3, PKD2L2, CHRNB4, ZNF205-AS1, NRDE2, TSSK1B, RARS2, GPR63, CLCA3P, NPAS2, DAPP1, GLRA3, GRID2, CYP3A43, PDE6C, GRIN2B,
KIF24, THPO, GABRA4, SEMA7A, ZBTB17, AFM, DRD1, NXPH3, KCNJ2, NR1I3, GRM7, CEP72, HK3, KISS1, IFNA16, CTDNEP1, PDE4C, SLC22A1, NCBP3, KRT36, FBXO4, OR2W1, PIWIL1, BPESC1, SCN11A,
GNG13, CYP2A6, OR2F1, FAM66D, ZNF702P, ALDH8A1, NALF1, GPLD1, API5, C9, GRIK3, DAGLA, FOLH1B, LAMB2, YWHAH-AS1, HCFC1, SOX18, SLCO1B1, DGS2, MAT2A, PEX5L, FSCN3, LIG3, HRH4, GARNL3,
WWC3, IFNA7, ZNF268, NFYC, GMPS, SMR3A, FSCN1, CCS, C1orf216, IFNA14, AARSD1, CDH4, NOTCH3, SH2B1, PCDHB8, ZNF174, TBL1Y, IFNA5, WT1-AS, PTHLH, COL1A1, NCOR1, UMPS, GUCY2F, DIAPH3,
NOX3, GALNT11, LARP4B, SEMG2, GNAT2, CEP250, ZNF157, TAT, CEP164, LCAT, IFNA10, PLEKHA8P1, LAMA5, JPH2, HCN4, GP6, GLYAT, NOL10, PDZRN4, IGFBP1, IRF2, YEATS2, PTH2R, ARID1A, MXRA5,
TRIM68, RAB15, TRPC5, FSHR, IL12B, MMRN2, FGF3, B3GALT4, CYLC1, PAPOLB, ADGRA2, MAGIX, ARHGAP11A, ZNF674, PPP2R3B, RHBDF1, TAS2R8, OR2J3, PYHIN1, CTSF, LCMT2, TAS2R3, CNKSR2, HARS2, BUB1B,
ZNF471, MOGS, NSUN5P1, LPAR2, CAMTA2, GNAZ, CYP39A1, MED22, KRTAP9-9, MAP3K11, MINK1, G6PC1, FOXM1, DNAJC17, ROS1, DNMT3L, ST18, COL6A2, MIER2, ZYX, MBL2, LECT2, SMARCC2, PSG1, GPR161,
SETD1B, E2F4, PHACTR4, ACIN1, OR2C1, COL9A1, SLC4A10, DHX30, GUSB, COL1A2, OMP, COL3A1, SMARCB1, MSL1, GRM8, AVL9, ZNF695, TMPRSS6, ISYNA1, ADAMTS6, ITIH4, USH2A, BGN, RFNG, ELOVL6,
DHODH, DPPA4, SLC4A2, TRMT2A, SUN2, HIP1R, DCAF15, ZNF549, PIAS4, DUSP6, RHBDL1, CYP1A2, RAB9BP1, PLXNA1, PLSCR2, CLSPN, MROH7, SNRNP35, SLC7A4, PODNL1, OCM2, TTTY15, RBM10, KNL1, C8B,
TAS2R14, LINC00574, ZNF672, CHRND, XYLT2, KCNB2, MAPK7, OPN1SW, TLL1, OR2F2, NUMA1, MC3R, DUS2, RBM28, PON1, FAM169A, SMG9, PIGL, ELOA2, CTC1, ESPL1, KLHL20, ZNF613, LTB4R, NMBR,
WNT2B, RUFY1, GTPBP2, LINC00474, FNBP4, NEMF, SLITRK3
